Organism: Homo sapiens
Source: Enrichr library Disease Perturbations from GEO
Set type: genes differentially expressed in disease samples or models against controls
Resource: http://www.ncbi.nlm.nih.gov/geo/

Up-regulated or higher (401):
ABHD14B, ABHD15, ACE, ACOX2, ADAMTSL4, AEBP1, AGPAT1, AKT1S1, ALDH3A1, ALOX15, ANGPTL2, ANO1, AOC1, APLNR, AQP3, AQP5, ARHGDIA, ARMC3, ARMCX2, ASPN, BBS5, BCHE, BGN, BHLHE41, BMP4,
BPIFB1, BRINP3, BSG, BTBD2, BTG2, C12orf75, C1QTNF2, C7orf57, CAPS, CAPSL, CARM1, CATSPERD, CBLN4, CCDC146, CCDC170, CCDC74B, CCDC78, CCDC80, CCL11, CCL19, CCL5, CCND1, CD101, CD207, CD24,
CD27, CD81, CDC42EP1, CDH3, CENPT, CEP126, CFAP126, CFAP184, CFAP251, CFAP263, CFAP276, CFAP53, CHST9, CIMAP3, CIMIP1, CLC, CLDN2, CLIC6, CLIP2, CLMP, CNN1, CNOT3, CNTN3, COG7, COL10A1,
COL14A1, COL15A1, COL18A1, COL1A1, COL6A2, COL8A2, COMP, CORO2B, CPA3, CPA6, CPE, CRACR2B, CRIP1, CRIP2, CRISPLD1, CRLF1, CRTAM, CST2, CST5, CTHRC1, CTSD, CTSF, CTSW, CX3CL1, CXCL10,
CXCL11, CXCL12, CXCL13, CXCL14, CYP2F1, CYP2S1, DCSTAMP, DHRS11, DIRAS3, DNAAF10, DNAI2, DNAI7, DNAJA4, DNASE2B, DPT, DPYS, DPYSL3, DUSP2, DYNLRB2, DYNLT2B, EFCAB12, EFHB, EGFEM1P, EHBP1L1, ELN,
EMILIN1, ENC1, ENG, ENTREP1, EOMES, EPHA3, EPHX1, EPHX2, EVL, EYA2, FABP4, FAM162B, FAM216B, FAM81B, FBLN2, FBXO17, FBXO6, FGA, FGG, FLNA, FMO3, FNDC1, FOLR3, FRZB, FSCN1,
FXYD1, GABBR2, GALNT6, GAS6, GBP1, GEM, GGT6, GGTA1P, GJA5, GREM1, GRINA, GSTA1, GSTT1, GXYLT2, GZMA, GZMB, GZMH, GZMK, HCAR3, HCFC1R1, HLA-DQB2, HOATZ, HPGDS, HS3ST3A1, HS6ST2,
HSPB6, HSPG2, HTRA1, ICOS, IDO1, IFI44L, IGDCC4, IGFBP2, IGFBP4, IGHA1, IGHA2, IGHD, IGHG1, IGHG2, IGHM, IGHV2-70, IGHV3-23, IGHV3-48, IGHV4-31, IGHV4-59, IGK, IGKC, IGKV1-5, IGKV1OR2-108, IGKV4-1,
IGL, IGLJ3, IGLL3P, IGLV1-36, IGLV1-40, IGLV2-11, IGLV2-23, IL13RA2, IL1B, IL2RG, IL32, INHBA, ISLR, ITGA4, ITGA7, ITGAL, ITGBL1, ITIH5, ITLN1, ITM2C, KANK4, KLHL13, KRT15, KRT17, KRT5,
LAMP5, LCN2, LDOC1, LENG8, LGALS3BP, LGSN, LOC100130232, LOC100131564, LOC100133862, LOC100287927, LOC100290036, LOC100507455, LOC101927416, LOC652493, LOXL1, LRRC46, LRRN1, LSP1, LTBP2, LY6E, MAGI2-IT1, MARK2, MDK, MEG8, MEOX1,
MFAP2, MFAP4, MMP1, MMP10, MMP23B, MMP7, MNS1, MORN5, MS4A2, MS4A8, MSMB, MUC16, MUC5B, MXRA5, MYH11, MYL9, MYOCD, MZB1, NBL1, NELL2, NKG7, NNT-AS1, NOL12, NPDC1, NTM,
NUCB1, OAS1, OGN, PAMR1, PCDHB14, PCDHGA10, PCOLCE2, PCSK1N, PDLIM7, PEX6, PHLDA3, PLD3, PLEC, PLEKHS1, PLN, PLPP2, PLPPR4, PNMA8A, PNPLA6, POMZP3, PPDPF, PRMT6, PROM1, PRSS1, PRSS12,
PRSS2, PSD3, PTGDS, PTGFRN, RAMP1, RAMP2, RGS5, RNF150, RNF19B, ROBO1, ROBO2, ROGDI, RSPH1, RSPH10B, RSPH9, RTP4, RYR1, RYR3, S100A2, SCARA3, SCG5, SCGB1A1, SCGB3A1, SCN4B, SCUBE2,
SEMA3G, SERPIND1, SF3A2, SFRP2, SFRP4, SH3PXD2A, SLAMF7, SLC15A3, SLC29A1, SLC44A4, SLC47A1, SLFN13, SLITRK6, SNORD114-3, SNTN, SOX18, SPA17, SPAG6, SPATA18, SPATA20, SPI1, SPINK5, SPMIP6, ST6GALNAC1, STAG3L1,
STIMATE, SULF1, SYNPO2, SYT8, SYTL1, TCEAL7, TEKT1, TFPI2, THEMIS, THY1, TMEM176A, TMEM178A, TMEM190, TMEM231, TMEM35A, TNNI2, TNXA, TOGARAM2, TPM4, TPPP3, TPSAB1, TPSB2, TRBC1, TSHZ2, TSPAN11,
TSPAN15, TSPAN8, TWIST1, TYRP1, UBD, UCP2, UGT1A10, UGT1A6, UPK3B, VAMP2, VANGL2, VCAM1, VEGFB, VSNL1, XAB2, XAF1, XIST, ZBBX, ZBED8, ZFP36L2, ZMAT3, ZMYND10, ZNF423, ZNF580, ZP3,
ZYX

Down-regulated or lower (199):
VNN1, CPB2, CD163, CCK, SLCO4C1, IL18RAP, MGAM, TDRD9, RXFP1, TLR2, LOC100510692, SPTSSA, SRPX, MYCT1, AFF3, EDNRB, PIM1, H2BC4, VNN2, LAMP3, GIMAP7, RNF182, CXCR2, WWC2, RAPGEF4,
LOC338620, SDR16C5, LEAP2, SIGLEC10, SLC39A8, LINC00472, ACSM3, EPB41L5, CLEC4D, LOC254896, GPIHBP1, SLC16A6, CCDC141, SYTL5, MS4A6E, CHST15, STRAP, MT-ND6, H1-2, CEMIP2, RFLNB, LIFR, MGST1, OLAH, ACADL,
ABCA3, SLC6A14, CARD8-AS1, SLC36A4, SLC7A11, TMEM41B, LMNB1, TXLNGY, AGTR1, EMP1, GPM6B, PFKFB3, SHE, FREM2, OLFM4, STARD13-AS, FAM107A, LRRK2, BPIFA1, PLA2G1B, ZNF385B, NUDT16, MAMLD1, PTPRM, GFPT2,
PI3, HIF3A, CD177, EIF1AY, ZBTB16, FKBP5, CLEC4E, ACSL1, HSD17B6, ALKAL2, PEBP4, ADIPOR2, MATN3, CLDN18, CBS, SCN7A, RPS4Y1, TMTC1, SERPINA3, USP9Y, FGL1, NECAB1, CCL23, MMRN1, C4BPA,
BTNL8, TMSB15A, CXCL8, FIBIN, HHIP, PROK2, MAOA, IL33R, ADM, TMEM71, RGL4, SLCO4A1, CHI3L2, SAA2, TIMP4, GKN2, ST6GALNAC3, LOC100508226, ORM1, TMEM97, AOX1, LOC729218, GALNT15, NR5A2, P2RY1,
ATP13A4-AS1, MCCC1, AASS, RESF1, TTTY15, MMP8, DCXR, SPARCL1, MFSD1, SLC1A1, AQP9, PSAT1, ITGA10, PRR16, CD109, CTH, LINC01619, VEGFD, PON2, KDM5D, ADORA3, CSF3R, TENT5B, S100A8, PTX3,
LRRC70, NAIP, CA4, SCN1A, IL1R2, FCN3, LOC653513, FMO5, NFE2, CLEC14A, C3AR1, GSTT2, LOC100288985, ADGRG3, NCOA3, SOD2, LILRA3, BTNL9, TFPI, RPGR, LTF, LOC100505729, FHDC1, SPOCK1, RC3H1,
DDX3Y, CDH13, INMT, MGAT4A, HHEX, LOC100289049, S100A12, ADAMDEC1, PTPRB, CYP4Z1, BNIP3, DEFA4, HMGCR, HMGCS1, ACAT2, SFTPA2, DEFA3, MSMO1, LYVE1, F8, APOBEC3A, IL18R1, PKHD1L1, F3

Gene list: idiopathic pulmonary fibrosis DOID-0050156 human GSE24206 sample 873
Study: GSE24206
